CPC017 MCF7 24H-ro 08-2750-10.0
Homo sapiens, Enrichr library LINCS L1000 Chem Pert

Set type: genes differentially expressed after treatment with a drug or compound
Resource: https://clue.io/

Up-regulated or higher (26):
- SLC27A3 (solute carrier family 27 member 3)
- C1orf35 (chromosome 1 open reading frame 35)
- NPR1 (natriuretic peptide receptor 1)
- PTK2B (protein tyrosine kinase 2 beta)
- ASRGL1 (asparaginase and isoaspartyl peptidase 1)
- SYNGR3 (synaptogyrin 3)
- CEP76 (centrosomal protein 76)
- APOE (apolipoprotein E)
- FAM149B1 (family with sequence similarity 149 member B1)
- INF2 (inverted formin 2)
- KCNA6 (potassium voltage-gated channel subfamily A member 6)
- DKK3 (dickkopf Wnt signaling pathway inhibitor 3)
- ARIH1 (ariadne RBR E3 ubiquitin protein ligase 1)
- TBC1D1 (TBC1 domain family member 1)
- PLEKHH3 (pleckstrin homology, MyTH4 and FERM domain containing H3)
- REEP5 (receptor accessory protein 5)
- ADH5 (alcohol dehydrogenase 5 (class III), chi polypeptide)
- CYP2W1 (cytochrome P450 family 2 subfamily W member 1)
- APEH (acylaminoacyl-peptide hydrolase)
- URI1 (URI1 prefoldin like chaperone)
- APBA1 (amyloid beta precursor protein binding family A member 1)
- UBQLN2 (ubiquilin 2)
- ARID5B (AT-rich interaction domain 5B)
- DPT (dermatopontin)
- IL22RA1 (interleukin 22 receptor subunit alpha 1)
- ARID4B (AT-rich interaction domain 4B)

Down-regulated or lower (20):
ANK1, ANK2, BCAT1, BDH2, BMP2K, CASP10, CDC6, EIF5A, ETNPPL, FXYD3, GNA14, HYOU1, NMT1, VIPAS39, ZNF783, ZNF787, ZNF79, ZNHIT2, ZNHIT3, ZNHIT6
